Organism: Homo sapiens
Source: Harmonizome dataset LINCS L1000 CMAP Signatures of Differentially Expressed Genes for Small Molecules
Set type: small molecule perturbation
Association: gene-small molecule associations by differential expression of gene following small molecule perturbation
Measurement: gene expression by L1000 assay

Increased expression (38):
SELENBP1, KCNJ16, TNS1, MTUS1, BEX1, GBP1, OLFM4, ACTG2, SLC12A2, FHL1, CES1, 1060P11.3, ABCA8, CDH2, DAB2, NQO1, MYH11, TARP, BHLHE41, GALNT6, AQP1, MYLK, RHOBTB3, LYZ, CASP7,
WNT5A, CFI, SGK1, ADAMTS1, AGR2, HSPD1, SLC1A3, CEACAM7, CNN1, BMP4, TAGLN, IL6ST, SRGN

Decreased expression (28):
- ALDH2 (aldehyde dehydrogenase 2 family member)
- ARG1 (arginase 1)
- BTG1 (BTG anti-proliferation factor 1)
- C1orf116 (chromosome 1 open reading frame 116)
- CA12 (carbonic anhydrase 12)
- CADM1 (cell adhesion molecule 1)
- CALML5 (calmodulin like 5)
- CDC20 (cell division cycle 20)
- CKS2 (CDC28 protein kinase regulatory subunit 2)
- CXCL12 (C-X-C motif chemokine ligand 12)
- DSC1 (desmocollin 1)
- FABP5 (fatty acid binding protein 5)
- FBXO11 (F-box protein 11)
- GPATCH8 (G-patch domain containing 8)
- HAL (histidine ammonia-lyase)
- HPGD (15-hydroxyprostaglandin dehydrogenase)
- LCE2B (late cornified envelope 2B)
- LORICRIN (loricrin cornified envelope precursor protein)
- MAP7 (microtubule associated protein 7)
- PIGB (phosphatidylinositol glycan anchor biosynthesis class B)
- SERPINB7 (serpin family B member 7)
- SLC29A1 (solute carrier family 29 member 1 (Augustine blood group))
- TCL1A (TCL1 family AKT coactivator A)
- TPD52 (tumor protein D52)
- TRPS1 (transcriptional repressor GATA binding 1)
- VCAN (versican)
- ZNF274 (zinc finger protein 274)
- ZSCAN18 (zinc finger and SCAN domain containing 18)

Gene set: BRD-K11267252_CH5424802_HCC515_24_h_3.33_um
